Hmga2 Promoter-Specific H2A Deposition GSE141266 1
Mus musculus, Enrichr library RNAseq Automatic GEO Signatures Mouse

Study: GSE141266
Set type: genes differentially expressed between conditions of a GEO RNA-seq study

Up-regulated or higher (250):
Chchd2l2, Slc29a1, Spp1, Tm4sf1, Wdr3, Elk3, Maff, Cluh, Abtb3, Qtrt2, Ptgs2, Ccn4, Skil, Ltbp2, Naf1, Nol9, Mapk6, Slc2a1, Timm10, Eif2s2, Dis3, Mtus1, Hbegf, Synj2, Wnt11,
Wdr36, Frrs1, Nkrf, Fam110c, Gfod1, Runx1, Slc25a37, Rasa1, Pfkl, Rasal2, Lars1, Ptgfrn, Has2, Fgf2, Ncam1, Usp36, Fam162a, Zpr1, Ank, Cdyl2, Vegfa, Nars1, Cldn12, Usp31, Utp4,
Htr1b, Sphk1, Mybbp1a, Atp2a2, Tars1, Homer1, Dctd, Slc7a1, Cars1, Kif26b, Sema7a, Wdr75, Naa25, Eif5, Gpc1, Chrnb1, Smoc2, Bmper, Etv4, Slc20a1, Wdr77, Prkg2, Tfrc, Tpd52, Ivns1abp,
Iars1, Ddx39a, Prmt3, Enpp1, Gjb2, Mfap3l, Sinhcaf, Rictor, Tnc, Megf10, Parvb, Fbn1, Pfkfb3, Bmal1, Col5a3, Ifrd1, Mast4, Zswim6, Itgav, Rcl1, Lox, Acvr1, Tanc1, Ipo7, Tcim,
Eif5a, Crlf1, Rrp12, Slc16a3, Olfm2, Ppan, Myo1d, Sdad1, Slc16a1, Trip13, Gemin5, Spred2, Gcnt4, Cnnm4, Klf13, Gadd45a, Sulf1, Nes, Mrto4, Polr1b, Psat1, C1qbp, Lyar, Itga2, Utp20,
Tgif1, Uchl1, Pop1, Nop56, Iqgap1, Prdx6, Heatr1, Fmod, Errfi1, Lrrc8c, Asns, Hk2, Hyou1, Klhdc8a, Rrp9, Rrs1, Pals2, Pmepa1, Farsb, Gpr176, Xpot, Ak4, Hspd1, Lef1, Cmklr1,
Tomm70a, Degs1, Arid5a, Phgdh, Rpl14-ps1, Cyb5r1, Orc2, Ero1a, Tsr1, Flvcr1, Adam12, Ptprj, Ereg, Ctsc, Etf1, Ttc39b, Mars1, Slc7a5, Mthfd1l, Coq10b, Lgr6, Glce, Nsun2, Chml, Ptprn,
Bmp2, Bgn, Tma16, Osbpl3, Clptm1l, Rsl1d1, Foxo1, Ndufaf4, Timp1, Grem2, Inhba, Rmp64, Srm, Runx2, Arhgap22, Chst11, Tnfrsf23, Mthfd2, Noc2l, Sod3, Il13ra1, Cers6, Shmt2, Ddx21, Spata13,
Nkain1, Tmem200a, Gnl3, Lrrc59, Nfatc1, Lamb1, Adarb1, Prss46, Zfand2a, Timm8a1, F2rl1, Pgk1, Urb2, Rnf149, Cth, Aldh18a1, Slc1a4, GM11518, Ftsj3, Moxd1, Slit2, Rrp1b, Cdkn2b, Hspa9, Nop2,
Bhlhe40, Atf4, Litaf, Fzd6, Ddx31, Slc3a2, Ppid, Tnfrsf12a, Ripk4, Sh3bgrl2, Slc39a14, Nomo1, Lamb3, Pabpc4, Nop58, Cad, Ppa1, Fpgt, Kpna1, Eln, Pdgfc, Gm7846, Scx, Thbs4, Bcat1

Down-regulated or lower (250):
Calcoco1, Gda, Casp12, Gas1, F830016B08Rik, F8, Osr1, Nynrin, Selenop, Apod, Cped1, Olfml2a, Plekha6, Sfrp2, Aff3, Phactr2, Thbd, Shfl, Sema3b, Dkk2, Sema3f, Npr2, Adamtsl4, Entrep1, Gstm1,
Ctnnal1, Fbln7, Timp2, Tle5, Rassf8, Cbx7, Pltp, Kitl, Svep1, Tmem176b, H1f10, Ift70b, Abi3bp, Mme, Fbxo2, Tmt1a, Ing4, Cyb5a, Kcnab2, Stmn1, Myl12b, Dclk1, Fign, Smad9, Apbb1,
Ech1, Macroh2a2, Apc2, Sh3bp5, Tcerg1l, Serhl, Pam, Ttyh3, Iigp1c, Tns1, Niban1, Cd82, Mrgprf, Ralgds, Ccdc18, Fat4, Arhgap20, Pcp4l1, Aldh6a1, Cxcl5, Vegfd, Zfp36l1, Sspn, Msx1, Nid2,
Samd14, Adamts5, Adamts1, Bcl9l, Npr3, Abca9, H2-T22, Itgb3bp, Serping1, Rab30, Arhgef6, C1s1, Pamr1, Sned1, Slc24a3, Fbln1, Wnt16, Hmcn1, Pik3ip1, Id2, Reps2, Dzip1, Smo, Fgl2, Ptprd, Dnah7b,
Fech, Cep112, Sparcl1, Polr3gl, Rab13, Cavin3, Tcf7l1, Pik3r2, Cacnb4, Cldn1, Lars2, Ecm2, Ehbp1, Spats2l, Pkhd1l1, Arl4a, Tcn2, Nckap5, Tceal1, Smarca2, Ogn, Gm15387, Naaladl2, H2-T23, Hoxa13,
Pink1, Nrep, C1ra, Add3, Gsta4, Cmbl, Clmn, Galnt9, Oplah, Afap1, Maged2, Tle2, Tspan5, Eya1, Mest, Sntb2, Ctdsp1, Ankrd29, Idh2, Dixdc1, Snai2, Gpc6, Aldh2, Id3, Colec12,
Cdkn1c, Prrt2, Enpp5, Ift140, Snhg11, Cpxm1, Rab3d, Ccng2, Podxl2, Ypel4, Itga1, Cst3, Igfbp4, Nsg1, Fgf7, Apoe, Osbpl1a, Zhx1, Lrrtm3, Gstm2, Eid1, Il11ra1, Gulp1, Reck, Sncaip,
Gm2a, Adamts9, Atp5if1, Arhgef25, Plcb1, Hmgn3, Smad6, Arhgap18, Ugp2, Mxd3, Scara3, Wdr19, Cxcl12, Rassf2, Plin3, Tap2, Thra, Nfix, Map2, Skida1, Adgrg2, Parp3, Wnk4, Klhl24, Gpsm2,
BC067074, Emilin2, Adamts19, Fcgrt, Tnxb, Gm10074, Oxr1, Sorcs1, Gpnmb, Fam13c, Ptpn13, Poglut3, Rgma, Knstrn, Ccdc136, Nfia, Nrn1, Gsdmd, Acot13, Rab3il1, Mettl27, Nherf2, Sord, Cpq, Slc26a7,
Cbr1, Ube2l6, Marcks, Dyrk1b, Jade2, Bcl2l11, Zrsr2-ps1, Tcea3, Col4a5, Phka2, Ptprq, Runx1t1, Galnt13, Pdcd4, Hvcn1, Bex3, Npnt, Mxd4, Mapre2, Myo18a, Osr2, Matn2, Ssbp3, Arrb1
